Organism: Homo sapiens
Source: Enrichr library RNAseq Automatic GEO Signatures Human
Set type: genes differentially expressed between conditions of a GEO RNA-seq study

Up-regulated or higher (250):
ABLIM3, AC026248.1, AC108938.5, ACCS, ACSF2, ACY3, ADAMTS3, ADCY6, ADD3, AFAP1L1, AIRE, AKAP12, ALDH1A1, ALPK3, ALS2CL, ANGEL1, ANKRD65, AP000769.1, ARG2, ARHGAP23, ARMCX2, ARRDC4, ATF5, B3GALNT1, B4GALNT4,
BAALC, BCL6B, BIN1, BIRC7, BMF, BSPRY, CA2, CALCOCO1, CALCRL, CAMK2N1, CAPN5, CCDC8, CD109, CD200, CD22, CD226, CD34, CD79B, CD93, CD96, CHDH, CKB, CLIP3, CNTNAP1, COL24A1,
COL27A1, COL6A1, COL6A2, COL9A3, CORO2A, CPHL1P, CREM, CRHBP, CRMP1, CYP1A1, CYP2S1, DAPK1, DBP, DCHS1, DDR1, DEPTOR, DNAH8, DOCK6, DOK4, DPEP1, DRAM1, DTX1, DUSP4, EBI3, ECM1,
EDARADD, EMP1, ENC1, EPAS1, EPHA2, ERG, EVI2A, EVPL, EXOC3L1, FABP3, FAM107B, FAR2, FEV, FGFR1, FMNL2, FRAS1, FREM1, GATM, GCGR, GDF3, GFI1, GFRA3, GLI2, GLYATL2, GNG7,
GPAA1P1, GPAA1P2, GPR176, GRK5, GUCY1A1, H2AC6, H2BC5, HAVCR2, HEY1, HIF3A, HOXA10, HOXA3, HOXA5, HOXA7, HOXA9, HOXB2, HPGD, IFI16, IL11, IL17RB, IL18R1, IL1RAP, IL33R, ING4, ITGA3,
JAM3, JPH4, KIF26B, KLHL3, KLRG2, KREMEN2, KRT19, KRT79, LIMS3, LIMS4, LPAR6, LPIN3, LRG1, LRRC70, LTBP4, MALL, MAPK11, MAPK13, MARCHF3, MDFI, MDK, MFAP2, MMRN2, MTUS1, MXRA8,
MYO18A, MYOF, MYRF, NBL1, NFKB2, NID1, NOL3, NQO1, NTRK1, OTOF, OTOGL, P2RX7, PACSIN1, PADI2, PADI4, PALM, PCSK6, PELI2, PGAP1, PLA2G4C, PLAT, PLCG1, PLIN2, PMEPA1, PRG2,
PRNP, PROCR, PRRT2, PRSS23, PTGES3P2, PTPRB, PTPRM, PXN, QPRT, RALA, RAMP2, RAPGEF3, RASSF8, RBPMS, RCBTB2, RGPD5, RGS11, RGS12, RHBDD2, RNF213, RP11-1223D19.1, RP11-216L13.17, RP11-514O12.4, RP11-810K23.10, RP5-1022E24.6,
RTKN, RUNX1T1, RUNX2, S100Z, SAMD4A, SAMSN1, SARM1, SBK3, SEMA4B, SEMA6B, SERPINA1, SERPINB1, SERPINB9, SGIP1, SH2D2A, SHANK3, SLC35F3, SLC5A5, SLC7A10, SLCO4A1, SMO, SMYD3, SNX33, SOX7, SOX8,
SPARC, SPTAN1, SPTBN1, SSC5D, STARD13, TAMALIN, TBC1D8, TESK2, TM4SF1, TMEM35A, TMIGD2, TNNT1, TOX, TRIM24, TVP23C-CDRT4, TXNIP, UCHL1, UNC13A, UNC13B, VAMP5, VASH1, VAV3, ZBTB8A, ZNF467, ZNF662

Down-regulated or lower (250):
TRAM2, LFNG, TRGC2, S100A8, EEIG2, LGALS1, CFD, TLE4, ANGPT2, S100A9, NFATC3, GRK6, CEBPB, TSPAN32, BCL2, ELOVL6, ACSL1, KRT86, E2F2, HMGB3, LYZ, KBTBD11, RAP1GAP2, ABCA6, ANLN,
LIMD2, LST1, SAXO6, MEX3B, ITGB8, SORL1, PTPN22, LEPR, PNP, FHAD1, REC8, GBP5, SLITRK4, ADGRG5, INAVA, DBI, GRAMD2B, PLK4, TLR2, GALNT10, RFC5, COL4A5, RP11-705C15.2, IRF8, NET1,
CDCA8, TDRD9, PRKCD, CBFA2T3, PTPN12, TRAF4, RASSF2, MAP7D1, CD244, NBPF6, ERN1, TNFRSF1B, PRRG3, CCDC18, GBGT1, ABCA7, EPSTI1, RP11-365H23.1, HGF, CYTH4, FCMR, EMILIN1, THEMIS2, CSF1R, MYH10,
CASP3, SETBP1, LAT2, TNFRSF4, MFGE8, NOD1, GFI1B, CORO6, FKBP1B, SLC16A7, PASK, CSF1, SSX2IP, SELPLG, GLIPR2, SLC4A8, OLIG1, NOTCH1, ACTN1, FANCI, SELL, IL9R, CIDEB, IGFBP7, PDGFC,
IL10RA, LPAR1, OGG1, BCL2L11, PDE9A, ZNRF2, NKG7, MBP, TP53INP1, BEGAIN, SYTL4, TCF19, SLCO3A1, APOL4, ADGRG1, VNN2, IL17RA, AZU1, BRCA1, ARRB2, CHAF1B, TMEM164, HIRIP3, MTURN, PFKFB2,
FCER1A, DEPDC7, CD47, UPP1, CDK1, VSIR, RFLNB, GAB3, PREX1, RAP1GDS1, SLC40A1, C11orf21, MED12L, PTAFR, PIM2, CARD19, MAL, PKIG, IL1B, HAL, UNC93B1, RFX8, MOCOS, LRATD2, FGR,
TRBC2, AP1S2, SIPA1, TAGLN2, BTBD8, CCR3, KDR, CTSW, SLC43A2, LSM4, LTC4S, TRGC1, FOXO1, PPIF, TRPM6, CLSPN, RNF168, CEACAM4, IQSEC1, AGAP7P, VCAN, CD82, TPCN1, XK, NEO1,
ACSM3, MCM8, CNR2, APBA2, NLRC3, DTL, ETS2, CST7, UGGT2, ABTB3, MLLT3, CHPF, PTPRJ, FYB1, CTD-3214H19.16, RYR3, ADAM8, IL2RA, DAPK2, LILRA1, CEBPA, GTSE1, ANKRD18A, ZNF318, TRMT6,
RPS6KA1, CEP135, FCGR3A, MFSD2B, CENPU, TWIST1, CHD7, CLEC12A, LACC1, ADAMTS14, SH3BP2, APOC1, ADCY7, OAZ1, CD84, GSE1, PLXNA4, SH3BP1, CH25H, F13A1, CSF2RB, DMTN, GALNT6, FUT7, NFE2,
IL21R, TMEM163, TTC39C, UBE2QL1, MKI67, CAMK1, LAT, S100A6, IRS2, SLC1A4, LRR1, KCNK17, CYBB, EMP2, PDE3B, PRMT2IP, SELP, ITGA2B, PTGER3, STMP1, GUSBP3, F2RL3, NCAPGP1, PDLIM5, ZFP36L2

Gene set: Foxo1 Oncogenic Mediator Aml1-Eto GSE81084 2
Study: GSE81084
